# LJP006 HT29 24H-torin-1-10

Organism: Homo sapiens
Source: Enrichr library LINCS L1000 Chem Pert
Set type: genes differentially expressed after treatment with a drug or compound
Resource: https://clue.io/

Up-regulated or higher (134):
- MSMB (microseminoprotein beta)
- STX1A (syntaxin 1A)
- KLF5 (KLF transcription factor 5)
- IFI27 (interferon alpha inducible protein 27)
- CFB (complement factor B)
- PAX8 (paired box 8)
- SLC7A11 (solute carrier family 7 member 11)
- DARS1 (aspartyl-tRNA synthetase 1)
- SMYD2 (SET and MYND domain containing 2)
- RSRP1 (arginine and serine rich protein 1)
- EPAS1 (endothelial PAS domain protein 1)
- MAGEA6 (MAGE family member A6)
- MLPH (melanophilin)
- IGBP1 (immunoglobulin binding protein 1)
- VPS13C (vacuolar protein sorting 13 homolog C)
- TCN1 (transcobalamin 1)
- FGF9 (fibroblast growth factor 9)
- SH3YL1 (SH3 and SYLF domain containing 1)
- DEPP1 (DEPP autophagy regulator 1)
- DDR1 (discoidin domain receptor tyrosine kinase 1)
- RPL31 (ribosomal protein L31)
- PLPP2 (phospholipid phosphatase 2)
- PSMB8 (proteasome 20S subunit beta 8)
- ANKRD36B (ankyrin repeat domain 36B)
- CLC (Charcot-Leyden crystal galectin)
- CD55 (CD55 molecule (Cromer blood group))
- APOD (apolipoprotein D)
- MS4A3 (membrane spanning 4-domains A3)
- DMBT1 (deleted in malignant brain tumors 1)
- EPS8 (EGFR pathway substrate 8, signaling adaptor)
- KLHL24 (kelch like family member 24)
- HLA-E (major histocompatibility complex, class I, E)
- PRAME (PRAME nuclear receptor transcriptional regulator)
- SAT1 (spermidine/spermine N1-acetyltransferase 1)
- BHLHE41 (basic helix-loop-helix family member e41)
- WFDC2 (WAP four-disulfide core domain 2)
- GNB5 (G protein subunit beta 5)
- S100P (S100 calcium binding protein P)
- ANXA4 (annexin A4)
- GOLGA8A (golgin A8 family member A)
- SRPX (sushi repeat containing protein X-linked)
- MFAP5 (microfibril associated protein 5)
- TNFSF10 (TNF superfamily member 10)
- RAP1GAP (RAP1 GTPase activating protein)
- NUPR1 (nuclear protein 1, transcriptional regulator)
- SULT1A1 (sulfotransferase family 1A member 1)
- IRS2 (insulin receptor substrate 2)
- LOC399491
- TSPAN8 (tetraspanin 8)
- ITGB4 (integrin subunit beta 4)
- NPIPA1 (nuclear pore complex interacting protein family member A1)
- ANKRD10 (ankyrin repeat domain 10)
- DCLK1 (doublecortin like kinase 1)
- PCCA (propionyl-CoA carboxylase subunit alpha)
- PKP4 (plakophilin 4)
- TRAPPC6A (trafficking protein particle complex subunit 6A)
- GPNMB (glycoprotein nmb)
- NQO1 (NAD(P)H quinone dehydrogenase 1)
- GAREM1 (GRB2 associated regulator of MAPK1 subtype 1)
- ERBB2 (erb-b2 receptor tyrosine kinase 2)
- SYT1 (synaptotagmin 1)
- KRT18 (keratin 18)
- CSNK1D (casein kinase 1 delta)
- SPATA20 (spermatogenesis associated 20)
- RAB17 (RAB17, member RAS oncogene family)
- CDK19 (cyclin dependent kinase 19)
- MCCC1 (methylcrotonyl-CoA carboxylase subunit 1)
- PLPPR4 (phospholipid phosphatase related 4)
- PROM1 (prominin 1)
- TNFRSF21 (TNF receptor superfamily member 21)
- C1orf115 (chromosome 1 open reading frame 115)
- MSRB1 (methionine sulfoxide reductase B1)
- PKD1P1 (polycystin 1, transient receptor potential channel interacting pseudogene 1)
- SNHG32 (small nucleolar RNA host gene 32)
- HSD17B11 (hydroxysteroid 17-beta dehydrogenase 11)
- N4BP2L1 (NEDD4 binding protein 2 like 1)
- ITPR3 (inositol 1,4,5-trisphosphate receptor type 3)
- SOX9 (SRY-box transcription factor 9)
- STXBP1 (syntaxin binding protein 1)
- SLC12A2 (solute carrier family 12 member 2)
- MAGEA3 (MAGE family member A3)
- A2M (alpha-2-macroglobulin)
- DUSP6 (dual specificity phosphatase 6)
- WIPI1 (WD repeat domain, phosphoinositide interacting 1)
- SH3BP4 (SH3 domain binding protein 4)
- GCC2 (GRIP and coiled-coil domain containing 2)
- TOM1L1 (target of myb1 like 1 membrane trafficking protein)
- SEL1L3 (SEL1L family member 3)
- GDF15 (growth differentiation factor 15)
- GOLGA8B (golgin A8 family member B)
- TUBA1A (tubulin alpha 1a)
- MGP (matrix Gla protein)
- VAT1 (vesicle amine transport 1)
- COL9A3 (collagen type IX alpha 3 chain)
- GABRP (gamma-aminobutyric acid type A receptor subunit pi)
- SLC25A6 (solute carrier family 25 member 6)
- HOOK2 (hook microtubule tethering protein 2)
- ERBB3 (erb-b2 receptor tyrosine kinase 3)
- MGLL (monoglyceride lipase)
- SYBU (syntabulin)
- MVP (major vault protein)
- TSC22D1 (TSC22 domain family member 1)
- SLC44A4 (solute carrier family 44 member 4)
- LGALS3BP (galectin 3 binding protein)
- TAF1D (TATA-box binding protein associated factor, RNA polymerase I subunit D)
- DUSP22 (dual specificity phosphatase 22)
- BACE2 (beta-secretase 2)
- MMP7 (matrix metallopeptidase 7)
- TGIF1 (TGFB induced factor homeobox 1)
- ASRGL1 (asparaginase and isoaspartyl peptidase 1)
- CDC16 (cell division cycle 16)
- MET (MET proto-oncogene, receptor tyrosine kinase)
- NPDC1 (neural proliferation, differentiation and control 1)
- MSLN (mesothelin)
- TXNL4B (thioredoxin like 4B)
- ENO2 (enolase 2)
- RAB4A (RAB4A, member RAS oncogene family)
- CTSH (cathepsin H)
- SLC75A1 (solute carrier family 75 member 1)
- PARP6 (poly(ADP-ribose) polymerase family member 6)
- BTG1 (BTG anti-proliferation factor 1)
- KIF1A (kinesin family member 1A)
- SLC3A1 (solute carrier family 3 member 1)
- EIF4B (eukaryotic translation initiation factor 4B)
- GRAMD2B (GRAM domain containing 2B)
- SERPINB1 (serpin family B member 1)
- DYNLT3 (dynein light chain Tctex-type 3)
- DSP (desmoplakin)
- DNAJC6 (DnaJ heat shock protein family (Hsp40) member C6)
- LCN2 (lipocalin 2)
- PILRB (paired immunoglobin like type 2 receptor beta)
- ATF4 (activating transcription factor 4)
- LETMD1 (LETM1 domain containing 1)
- AMIGO2 (adhesion molecule with Ig like domain 2)

Down-regulated or lower (87):
AURKA, C1orf116, CAST, CCNA2, CCND2, CCNF, CDC25A, CDC42, CDK1, CEACAM7, CHEK2, CKS1B, CKS2, CLIC3, COL5A1, COL5A2, CPOX, CRCT1, CSE1L, CTNNAL1, CXCL12, CYCS, DLGAP5, DTL, EBP,
EGR2, EIF1AX, EIF4E, EIF5A, FEN1, FGFBP1, GINS1, GINS2, GJA1, GLIPR1, GZMK, H2AX, HBB, HIGD1A, HMGB2, HOPX, HPRT1, HSPB1, JPT1, KAT2B, KIF18B, KPNA2, KRT4, LBR, LMNB1,
MAD2L1, MAFB, MALL, MSMO1, MYCBP, NAT1, NCAPD3, NEFH, NFATC3, NR2F2, NT5DC2, PARP2, PBK, PBX3, PCDH9, PCLAF, PCNA, POLE2, PPIF, PPP1R3C, PSPH, PTTG1, RBX1, RFC3, ROBO1,
RRM1, RRM2, SMAD1, SNRNP25, SNRPG, SUV39H1, THAP11, TMPO, TMPRSS11E, TOP2A, UBE2C, ZWINT
